# Cell-essential genes in HCC1395

Organism: Homo sapiens
Source: BioGRID ORCS
Library: Avana (CRISPRn, knockout, Cas9)
Format: Pool, negative selection
Genes scored: 17670
Analysis: CERES
Hit criterion: Score.2 (FDR) < 0.05
Study: Meyers RM (2017), PMID 29083409

To identify gene hits at an FDR < 0.05, ORCS estimated FDRs for the CERES Avana dataset using customized gold-standard positive and negative sets of genes. The custom positive set included genes essential in at least 90% of cell lines in both the CERES Avana dataset (PMID:29083409) and the 10 lines included in Bertomeu et al. (PMID:29038160). The custom negative set included genes essential in zero cell lines from one of the two datasets and in <=10% of the other dataset.

Hits (1840):
RAN, PSMB3, POLR2L, VPS25, PSMD7, SMU1, KPNB1, PCNA, KIF11, SNRNP200, PSMA6, RRM2, TXNL4A, PSMA3, MASTL, NEDD1, SNRPB, ETF1, SARS1, CDC45, RNPC3, CHEK1, CDC16, CDC123, POLR2J,
UBL5, SPC24, PSMA1, ESPL1, PFDN2, PSMD14, POLR2I, DONSON, DNAJC17, RNGTT, PDRG1, POLR3A, RPL12, SRSF7, CCT3, SNRPF, RRM1, ATP6V1B2, RPL37, SF3B3, CDC27, COPB1, CHAF1B, RPL23, GINS1,
SRSF2, PRPF31, WEE1, ATP6V0C, SF3B4, PSMA5, ANKLE2, LSM2, PAFAH1B1, GINS2, NCBP2, NCAPG, PSMB4, SNRNP25, EIF2S1, PPWD1, CDK1, TOP2A, YJU2, HAUS1, XAB2, RUVBL1, CDC20, SS18L2, PLK1,
HNRNPK, CIAO3, EEF2, RPL11, SNRPA1, RUVBL2, SF3A3, TUBGCP2, BRF2, SDE2, CDCA8, MMS22L, CDC5L, RPS20, DBR1, ATP6V1A, PRPF38A, PSMA7, RPS11, TIMELESS, RPS13, POLR2E, CDC23, ATP6V1F, SNRPD2,
CHMP6, CENPW, DUT, PRELID1, AARS1, SNRPD1, NACA, UBR4, CDAN1, DHX8, USP5, SF3B1, RPA2, INTS6, PSMD6, SOD1, FAU, CLTC, RPAIN, LRR1, SFPQ, TUBB, CDK7, NSF, RFC2,
POLD3, NUDT21, MYC, RABGGTB, RPS29, YRDC, CFAP298, TRMT112, PCBP1, CENATAC, SNRPE, CCT4, U2AF2, ANAPC4, GPN2, ATP2A2, GPN1, INTS3, HSPA5, SON, POLR2C, PRPF8, POLE, MED30, MIS18A,
EIF3G, TUT1, LUC7L3, PRPF38B, POLR2A, PHF5A, BUD31, WDR43, RPLP2, INTS11, ERH, POLR2B, FARSB, TBC1D3C, MAD2L2, RPS9, ZNF830, RFC3, POLR2K, COPS6, RPL4, SBDS, PRIM1, POLR2D, SF1,
GEMIN5, SNU13, SF3A1, SUPT6H, ORC6, MAT2A, RPLP0, RBM22, SF3B5, SUPT5H, QARS1, KARS1, SLU7, CHMP2A, POLR1C, DHX37, CNIH4, COPB2, ZMAT2, ZNHIT2, COPG1, NAPA, YKT6, ZBTB11, ZPR1,
RPL9, ECD, PSMA4, ATP6V0B, POLR3K, SNAPC5, INTS9, HSPA9, HAUS5, DHX15, PSMD3, PRPF19, DTYMK, GPN3, TRAPPC4, RACGAP1, NDC80, RBM8A, RPS28, PAXBP1, TPX2, COPS5, POLE2, SF3A2, RPAP1,
PPP1R2, RPA1, NAA50, RACK1, RPL10A, RPS24, PUF60, RPL27, CHAF1A, GSPT1, EIF3A, RPS19, PPP1R8, PSMD4, RPS15A, SAP30BP, SBNO1, CENPK, VCP, KIN, AKIRIN2, EEF2KMT, UTP15, EIF4A3, RAD9A,
HSPE1, SNAPC1, MCM2, RPS6, ANAPC11, DPAGT1, CTDP1, RPL23A, ECT2, UTP4, SNRNP70, SMN2, PPP2R1A, EIF3B, XPO1, TARS1, DDX41, ST20-MTHFS, CIAO2B, ATP6V1G1, SYS1, WBP11, SEC61A1, PFDN6, RPL24,
SMC2, NUP43, GRPEL1, DAD1, MVK, UBE2N, XRCC6, RPS16, GINS3, DYNLRB1, SAP18, RPS3, SCFD1, PMPCA, CRNKL1, COPA, CKAP5, RPL35, NUP85, DTL, RBM25, RPL19, TRAPPC3, PSMC5, TIMM10,
SRSF3, YARS1, EEF1A1, CLNS1A, HYOU1, SMC4, NIP7, PSMB6, DDB1, FBL, CACTIN, SLC7A6OS, DHDDS, ISY1, MED11, HAUS3, LSM7, KCMF1, SYF2, RPL3, POLR3B, RAE1, ANAPC1, IK, LTO1,
PSMA2, RCC1, DNAJC9, CNOT3, CCT2, NFS1, CWC22, PRMT5, CPSF1, FEN1, PRPF6, ARGLU1, PMPCB, SART3, SNRPG, POLR3H, PTPN23, HMGCR, CDT1, PCF11, MTREX, RGPD6, POLR2H, WDR77, ATP1A1,
CDC6, NUS1, TCP1, RPL18, MTBP, NIFK, CPSF4, POP5, SRSF11, CIAO1, NUP160, ELOB, CDC7, RANBP2, EIF3CL, RPL17, HINFP, SAE1, ANAPC15, AQR, BORA, SNW1, C3orf38, PSMG4, RMP64,
ANAPC2, RPL27A, ALG11, TAF6, MED8, PCBP2, EFTUD2, RBM17, NUTF2, STX18, THOC1, PRC1, PSMD13, MAK16, ARCN1, TACC3, HAUS6, TOPBP1, TSR1, GARS1, CCNA2, TRNT1, MAP3K7, NCAPD3, TRAPPC1,
NCBP1, INTS5, RPS3A, RPL31, HNRNPC, WDR82, NELFB, TUBGCP4, COPS8, TRAPPC11, PSMB1, RPL7A, NPAT, INTS1, PSMB7, MTPAP, PSMC3, U2SURP, TRAPPC8, FOXD4, BUB3, GINS4, SUPV3L1, CPSF3, CARS1,
ZNF207, PSMD11, AURKA, KIF23, DDX56, SRP54, UBC, RPS17, RABGGTA, DCTN5, IPO9, IARS1, CHMP5, PSMB2, SPCS3, ZNF407, EIF5, PSMG1, ARMC7, ESS2, SNIP1, HNRNPU, BUD23, SRSF1, ELP5,
SSU72, U2AF1, TANGO6, DYNC1I2, PABPN1, PKMYT1, TXN, TNPO3, URI1, RPS23, HNRNPM, PMF1, ZC3H8, AIRIM, RPL8, RPP21, SNAPC2, DNM2, PSMD2, TBCB, ILF2, MFAP1, TUBGCP5, DARS1, DDX49,
TPR, TSG101, TBCA, HMGCS1, ISCU, ANAPC5, MED6, RSL24D1, CUL1, CCNH, NOL10, CRCP, TRA2B, MDN1, TTC27, CDC37, AURKB, PRPF40A, ACTL6A, SMG6, DPH3, PHB1, NOC3L, CTCF, PDCD11,
HSPD1, GTF2B, NUP133, DNAAF10, VIRMA, NAPG, RBM39, MARS2, SRRM2, H2BC11, RPN1, EIF4A1, GTF2E1, TUBG1, TBC1D3H, EIF3I, SNRNP27, COASY, TUBGCP3, TRAIP, MIS18BP1, NUP93, SPC25, PYROXD1, ELP3,
MRPL33, WDR75, GUK1, INTS7, FNTB, CIAPIN1, NUF2, POLD1, MARS1, GTF2A2, PAM16, ARIH1, KANSL3, TBCC, RPS12, POLR1A, MCM7, UFD1, CSNK2B, BANF1, THOC3, USP8, PSMG3, VPS41, CDC42,
DYNC1H1, SNRPC, MTOR, SNAPC3, NUP62, SYMPK, DDX20, INTS4, ALG2, GPS1, SEC13, BIRC5, RPA3, IMP4, LONP1, POLR1F, SNRNP35, CMPK1, DCTN6, SLC39A7, PPP1R7, PPA1, PPP1R11, POTEG, COPZ1,
PGD, UBTF, MMS19, RPL5, CSTF3, TINF2, RPL36, CENPN, TOP3A, WDR5, TXNL1, HYPK, TONSL, SNF8, GBF1, UTP20, ATP6V1E1, UBAP1, ARL2, FAM86B1, CHCHD1, ILF3, PPP1R12A, EP400, SETD1A,
RPS8, HARS1, RBMXL1, NUP88, SFSWAP, CDK9, SMC3, UBE2L3, PSMD1, RPE, MED17, YARS2, RPL32, SF3B2, DDX10, GRB2, PELO, RRS1, WNK1, HDAC3, DDX54, KRR1, RPL14, VMA22, RAD21,
CHERP, TAF5, RANGAP1, NMD3, TTI2, TAF7, COPS3, USPL1, NVL, PRPF4, EIF3M, SPOUT1, GEMIN6, NEDD8, WDR18, CCNB1, PRPF3, TARDBP, RFC5, EIF1AD, RPP30, ELP1, CHD4, PLRG1, VPS13D,
SNRPD3, RPL15, RPS2, GMNN, RBBP5, HEATR1, EIF3E, RPS14, AHCTF1, PSMC6, ROMO1, LSG1, SEC61G, COPS4, EIF2B3, RPL6, GTF3A, LYRM4, H3C15, RPS25, PSMG2, UPF2, RPL13, RIOK2, STX5,
DDX55, CAPZB, RPAP2, RPS27A, PHAX, NUP205, TMED7, KTI12, VPS28, SMG5, SPCS2, WARS1, DDX47, EXOSC8, SMNDC1, NOP56, RPL7, TERF2, UBE2M, SRSF10, RBBP4, TFRC, RBM48, ATP5ME, CLP1,
ZMAT5, DHX9, RPL37A, COPS2, RNASEH2C, PPIL4, NUP98, PELP1, NLE1, BUB1B, FBXO5, IARS2, RPL38, USP36, AP2S1, EBNA1BP2, PAF1, SGO1, UROD, TUBGCP6, EAF1, CHMP4B, EXOSC6, NOC4L, RRN3,
DMAP1, AFG2B, FAM25G, NELFA, UBE2S, BYSL, CHORDC1, EIF2B2, TYMS, TRRAP, MCM6, RPN2, VPS4A, RNPS1, PPP1R15B, HSPE1-MOB4, PSMC1, AFG3L2, MZT1, NFYC, GAK, DDX42, NSMCE3, TRIAP1, SNAPC4,
RNMT, EIF3D, CWF19L2, NPLOC4, YJU2B, DDX23, CSE1L, RPS18, ELP6, ZNF559, H2BC4, COG3, DHPS, ATP5F1B, KIF18A, GTPBP4, RPAP3, ACTR8, MRPS23, TLN1, CDK11A, FCF1, NUP153, ALDOA, CDCA5,
CENPH, FGF10, UQCRH, KLC2, DNAJC8, NOP14, OSGEP, TIMM13, NOP58, FAM32A, DCTN3, RAD17, RPP40, SPDL1, ANKRD20A2P, CDCA3, TOMM40, UBE2I, CPSF6, WDR70, HUS1, FERMT2, SRBD1, PSTK, TMED2,
PPP6C, ATR, ST20, TOMM22, EXOSC3, RPSA, ARF4, NXF1, TTC1, EIF2B4, CPSF2, IPO7, NARS1, XRCC1, INCENP, NUBP1, EXOSC2, SKA3, BCLAF1, GLE1, DHX16, MCM5, DNM1L, ABCE1, UBA2,
EIF6, WDR74, ABHD11, URB1, METTL16, RPS27, POLR3F, TUBA1B, BUD13, TICRR, PSMD12, PRMT1, RBBP6, WDR7, THOC7, SNUPN, RRP12, TAF1C, EPRS1, JAZF1, CWC27, SEH1L, DDX27, HAUS4, CCT8,
TRAPPC5, CEP131, PWP2, GMPS, TSPYL5, RBBP8, NAT10, CENPC, DHX36, DDX51, EPN3, MLST8, TXNL4B, VHL, DIAPH1, PSMD8, SACM1L, KAT8, SRFBP1, NDOR1, GOSR2, CEP192, RMI1, SMARCB1, WDR55,
CHMP7, DDX24, SUDS3, SRP19, RPL17-C18orf32, SEM1, CCND1, PSME1, ACTR1A, FNTA, DDX18, NUP54, RNF14, GNL2, TRAF2, H2BC6, CSNK1A1, CENPT, MRPS11, H2BC13, NOL9, USP14, MCM4, PNPT1, EXOSC10,
MRPL53, OIP5, PPIL2, RBM19, NFYB, WDR12, GTF2H1, XRN2, NCAPH2, UTP3, NOP16, FMC1-LUC7L2, LSM8, ZC3H18, VMA12, MED26, PABPC1, WDHD1, POLR3D, HAMP, NHLRC2, CDC26, SMG1, DDX59, MRPL12,
NUDC, VARS1, MSTO1, VPS18, ATP5F1D, SENP6, PDAP1, RPL26, CCDC174, EIF2B5, TPP2, KRI1, CCT6A, DHX33, NRF1, SEC16A, IMP3, ZBTB17, C19orf25, ANLN, NOP2, ABCF1, NOL6, EIF4G2, NSA2,
CENPX, MRGBP, MCM3, SARNP, MRPL57, PI4KA, VMP1, PPARGC1B, ESPN, EIF2B1, BUB1, HNRNPL, PDCD2, POLR1B, STRN, RPL18A, XPO5, TMEM258, MYH9, OR1J1, ORC1, NCOA4, HNRNPR, CTR9, GFER,
INTS2, MPHOSPH10, VPS33A, RBX1, SIN3A, MARCHF5, SAP130, AK6, HAUS8, ESF1, RNASEH2A, PHB2, RPS5, MANF, ALG14, LMNA, SUGP1, SNRNP40, LETM1, NBPF3, MED29, NOL7, SLC33A1, IPO13, MED28,
DDX19A, 729574, EIF3F, RSL1D1, PREB, REV3L, ABCG1, SUCO, COPE, SUGT1, TUBB8, TAMM41, CHCHD4, RBAK-RBAKDN, EMC3, DDOST, GGPS1, EXOSC4, SSRP1, CLSPN, FBXW11, NBAS, ELOA3BP, VPS51, ACTR6,
MRPL21, NCAPD2, PIK3C3, RARS2, UTP18, NUMA1, ANAPC13, RPLP1, EWSR1, VPS37A, BCAR1, BANP, RBM42, HSD17B12, POLD2, AP2M1, RHOA, AGAP6, SHQ1, RPS7, BRF1, PPP1R10, MRPL10, MVD, SRP72,
POLR2G, SRP14, PDCD7, NAA15, DCTN2, GEMIN4, OR11H1, NRDE2, NFATC2IP, COX7C, CSTF1, NOP53, ZCRB1, PRKRA, POLR2F, POLR3E, NOP10, LRRC37A3, KANSL2, TIPIN, SDHD, RNF168, NUDT4, POLR1H, CFD,
RPP14, NUP107, GCN1, MRPL49, C19orf53, DHFR, PAK1IP1, MCL1, PPP2CA, DENR, KDM2A, TAPT1, ZNF382, MKNK1, TTI1, NCAPG2, HJURP, RUMY2, ASF1B, RFT1, H2AZ1, TXNRD1, C8orf33, SEPSECS, MED22,
EIF3H, DDX11, GOLGA6A, DDX46, LSM3, HGS, FLII, NKAPD1, WDR3, IPO11, PFN1, BDP1, SNAP23, NOB1, CCDC59, SART1, ALG1, CFDP1, MST1, NUP214, GTF2F2, BCL2L1, SLC25A10, ZNG1B, TIMM29,
TTK, TMEM82, PCID2, MRPS7, DSN1, XRCC5, DIS3, MRPS21, RPS15, TTC4, PPIE, NDUFAF8, CDC73, CMTR1, THAP1, PPP4C, PLA2G10, GAPDH, GGTLC2, TSEN54, PTPN11, PC, MOCS3, MCM3AP, RRP7A,
FIP1L1, MOG, ATP6V1H, GMPPB, TIMM9, MRPS34, ERCC3, MICOS10, USP37, GTF2A1, USP19, HAPSTR1, RHOQ, TUBA1C, PSMB5, AFG2A, UPF1, SF3B6, MRPL41, NDUFAB1, RIOK1, ADSL, NDUFS5, PRPF18, BAP1,
ANKRD49, RTCB, LARS1, MEPCE, MRPL27, POLR3C, TMA16, NDC1, TELO2, UTP11, MNAT1, MRPL39, WDR25, CUL2, TGS1, NHP2, ZSCAN20, CHP1, DCLRE1B, RTF1, POLA2, PTPA, CCT7, PTAR1, FAF2,
TMED8, NUP155, TARS2, UBE2C, RINT1, TIMM44, TIMM23, KIF20A, TFIP11, NUCB1, EEF1G, KANSL1, NBPF11, ALG1L1P, MED18, OR7D4, BMS1, WDR24, SUPT16H, GTF2E2, COG1, PRELID3B, THOC5, CNOT2, TBL3,
LSM6, SCYL1, BRIX1, CCT5, GJA3, DLG1, MRPS22, TICAM2, MED4, RIC1, BTF3L4, ELAC2, RPRD1B, TOR2A, ICE1, MAD2L1BP, KRTAP5-7, SRCAP, PNN, SMC5, ZNG1C, PYM1, METTL17, ERCC2, UBA3,
COX17, VRK1, FTSJ3, EFL1, SRRM1, SRRT, CENPA, LINC03124, PPAN, RNF4, UBE2O, SERBP1, ASB4, NUP50, MRPL4, CDK6, PPIA, EMC1, ARGFX, H2AC20, RSRC2, ISCA2, TIMM22, SMARCE1, METAP2,
WDR83OS, COG4, EIF4E, MRPL32, GALP, EXOSC7, CCAR1, ZNF317, MRPL43, PRRC2A, ZNF468, LENG1, BRD4, ACTR10, RPL34, OR5K2, PSMC2, HNRNPH1, YTHDC1, ACTR2, CFAP20, PRDM10, POLR1E, PRKRIP1, UFM1,
BCAS2, H2BC14, PDCL, SETDB1, LSM5, SLC1A5, RNF31, MRPS5, ATP5MG, RAD51D, HMGN2, ZW10, ZNF236, ATP5F1C, PPM1E, KRABD5, GPX4, ARFRP1, NDUFAF3, NAE1, HECTD1, POP1, GNPNAT1, MRPL15, ISG20L2,
GNL3, ATRIP, CDC40, NAA25, MRPS14, SCNM1, ELP2, RTRAF, SCAP, MRPL45, MRPS16, PNKP, USF2, C1QBP, CEBPZ, UBE2D3, FARSA, MRTO4, ATP5MF, KPNA2, RRP15, H2BC18, MRPL38, CENPS, H2AC12,
KAT5, TSEN2, YY1, SRSF6, STN1, RPTOR, SEC62, RPL7L1, NFKBIE, INO80, WDR46, ARID2, NCAPH, PDS5A, NOTCH2NLA, H2AX, NOP9, SMC6, RFC4, TSFM, ZFP69B, CFLAR, AQP7, CBX1, CWC25,
ZNF442, XRCC3, HNRNPCL1, LENG8, SPAG5, ZNF254, METTL14, ASF1A, SPATA31A6, DDX19B, OR2T3, LIN9, SRPRB, MRPS18B, CAP1, DNAJA3, OR4K1, NDUFB4, YEATS4, PSMC4, THG1L, SLBP, SDC1, AATF, CINP,
NR2C2AP, GTF3C2, MRPL14, NUBP2, LRPPRC, TM7SF2, RNF20, TBP, BRK1, PTTG1, WAC, FBLIM1, DDX21, XYLT2, GSTT2B, LCE1C, KRTAP4-2, SEC61B, PPP1CA, INS, WTAP, MRPS31, SKA1, KIF20B, METTL3,
SUPT4H1, ZCCHC9, RFK, MYBBP1A, SRF, EXT1, H3C13, FUBP1, SOX9, COA7, UQCRQ, RRP1, ZNF335, PGS1, SETD2, RAC3, IFITM3, GPATCH1, NUCLEOLIN, SURF6, EIF2S2, TBCD, RGP1, MRPL35, BTF3,
CCNL1, NAA20, HSF1, GOLGA6L1, TOMM20, CORO7-PAM16, TRNP1, CDK2, PRCC, ATP6V1D, RPL41, RFC1, THOC6, FRG2, ZNHIT6, FDPS, WDR83, ZNF593, WDR1, NEMF, MRPS24, SKIC8, SMG7, POGZ, CTNNBL1,
SPRTN, PGAM1, NASP, RCL1, GOLGA8K, NDUFB6, ATL2, RRP9, CEP43, SLC25A3, OSTC, PDPK1, RPL30, NDUFA2, TCERG1, PYCR1, NUDCD3, NSMCE1, NAA35, NMT1, OR10Z1, INTS8, RPIA, DPF2, C9orf78,
RHPN1, STIMATE-MUSTN1, RAB6A, DDX6, TERF1, URM1, DOHH, MRPS6, CTU2, MRPL18, GET3, ZNF492, FOXL2, ZNHIT3, RAB1B, CDIPT, LIG1, ARRB1, NBPF15, WRAP53, GNB1L, MAX, COX6C, TFDP1, MRPS27,
H2AC18, ATP5F1E, UTP23, LCN6, OR1D2, SDHAF1, YAE1, RBSN, KIAA1143, RSAD1, RCC1L, EIF1, PKM, HSD11B1L, GPHRA, AHCY, PWP1, OSBP, TAF1D, KIF2C, EIF4G1, H3-3A, CXXC1, PPIH, INO80B,
USP7, LRRC45, ASPM, WDTC1, RANBP1, MSRB1, CRKL, EXOSC5, MKRN1, CENPE, RICTOR, MFN2, KRTAP21-1, CAMLG, UQCRFS1, DCTN4, RBM28, PTPMT1, FAAP20, METTL23, TAF1B, SASS6, ALYREF, TAF8, ANKRD11,
MED31, CCDC12, SERF2, NOL8, NRBP1, MRPL16, DDX5, DRG1, MED21, EXOSC9, HARS2, IFNLR1, NDUFA11, ASB6, CHMP3, STRAP, NBL1, C17orf58, ELL, FNBP4, MED20, BOP1, SPTSSA, LURAP1L, MRPS9,
GTF2H2C, EMC7, UBIAD1, LTV1, PRORP, OTOP1, ATP1B3, PTCD3, ITGAV, RAD52, DHFR2, NAF1, CHLSN, TIAL1, SRPRA, PPRC1, PFDN5, LIMS1, MRPL13, HOXC10, NFRKB, NELFE, CNOT1, MRPS18C, TMEM240,
RPF2, SMIM7, YBX1, PTK2, TTF2, YPEL5, NOPCHAP1, BCCIP, UXS1, UQCC4, NDUFB8, E2F6, PEF1, TFAP4, GALK1, TMED10, LIN52, C1orf74, SEPHS2, EXOC3, STAT5A, DDX1, NDUFS3, PES1, CDK12,
GTF3C6, SIVA1, PDCD5, NOS1AP, NUP58, KDSR, IGSF5, MRPL34, OR1E2, ARHGEF7, IER3IP1, UBA5, IFT70A, CTPS1, TFAM, CCDC86, OR4F21, SYT1, ZFP90, POLG2, LIN54, NPB, POC1A, RELA, NSL1,
MRPS10, TEN1, MRPL17, PCYT1A, CBLN1, PFDN1, OR7A10, MZT2A, SEC63, ACIN1, TBC1D3B, KIFC2, GEMIN7, DIDO1, H2AC4, AAMP, IMPDH2, ETFB, UBXN4, ZFR2, COX5A, ZBTB35, MTRNR2L8, TRPV3, ZNF217,
ORC3, H2AC8, OR2M3, LSM4, SLC35B2, LSM11, PRPF39, ZNF763, ATF4, SYVN1, TPT1, TPM4, YPEL1, SEPTIN9, TKT, CLASRP, TRIP13, CIP2A, DNMT1, DNAJA1, PPP1CB, NPEPPS, USP10, ANKRD18A, GRWD1,
CHTF8, PROCA1, ANKRD39, MYO1H, NKX2-5, ATP5PB, GFM1, CTXN1, GFPT1, PCDHA4, H2BC10, TXNDC17, MED27, PPP4R1, ANAPC10, APC, RPF1, UBE3D, PIGH, SLAIN2, CRIPTO, MINDY2, MRPS35, CENPS-CORT, KIF15,
BIRC6, EXOC1, SKP1, EXT2, PRR7, RMI2, ZNF57, SREK1, ATXN7L3, DCDC2B, ATP2C1, ADPRS, CCDC43, NBEAL1, KNL1, RABIF, CHTOP, PIK3R4, VEZT, GTF3C1, TAF12, RAB11A, FZR1, ZNF14, PSPC1,
CCDC144NL, TAF2, RNF8, ZNF676, BRD8, SPTLC1, MRPL28, FASTKD5, RPL29, VPS54, NOLC1, ZNF816-ZNF321P, MTFR1L, RTTN, AP3S2, API5, PDCD6, TAF10, DXO, AURKAIP1, DIMT1, ZNF692, MRPL19, TSLIG3B, DCTN1,
ZNF511, MIS12, TROAP, POLRMT, GLI4, TSEN34, OVCA2, OR2A1, BRMS1, DPPA5, TOP1, ATP6V1C1, H2AC13, EXOSC1, MRPL55, TRNAU1AP, GIGYF1, RPS21, ELP4, RAC1, SDHAF2, HIRA, MRPS26, PSMD9, LLPH,
GSDMA, DNAJC11, SPMIP6, LMTK1, MICOS13, RBM4, SLC35B1, TMSB10, ZNF696, H2BC7, LCN8, PPP2R3C, JMJD6, COG8, CDH2

Cells: HCC1395 (Mammary Gland Tumor Cell Line)
Setup: Timecourse, 21 Days
Phenotype: cell proliferation
